Gene list: CNOT7
Species: Homo sapiens
Database: Harmonizome dataset CM4AI KOLF21J CRISPRi Gene Perturbation Atlas
Description: CCR4-NOT transcription complex, subunit 7. The protein encoded by this gene binds to an anti-proliferative protein, B-cell translocation protein 1, which negatively regulates cell proliferation. Binding of the two proteins, which is driven by phosphorylation of the anti-proliferative protein, causes signaling events in cell division that lead to changes in cell proliferation associated with cell-cell contact. The encoded protein downregulates the innate immune response and therefore provides a therapeutic target for enhancing its antimicrobial activity against foreign agents. Alternate splicing of this gene results in two transcript variants encoding different isoforms. [provided by RefSeq, Sep 2014] (NCBI Entrez Gene Database, 29883)
Set type: gene perturbation
Association: gene-gene perturbation associations by differential expression of gene A following perturbation of gene B
Measurement: gene expression by RNA-seq

Increased expression (250):
CAPN14 ZEB2 TMEM151A UNC13C CCNB3 FDX1 CABS1 LMO1 TKTL1 DSG3 DIRAS3 TRIM15 AKR1C2 TMEM176A USH1G SLC22A11 GJA3 SELPLG PDE6C MYO7B FAM167A NIPSNAP3B BSND NANOS2 C19orf67
ADAD1 TRIM73 ATP1A4 CSNK2A3 OIT3 GPAT2 TDO2 GAD2 PLA2G10 DNAH2 SGCG ERAP2 MYO1A TREML1 NPIPA3 TCAF2 ANKRD34A ADGB PTGFR CACNG1 TDRD9 SPNS2 OCM2 S100A1 COL15A1
IL23R PCDHA7 LOC107986837 CSN1S1 DUSP8 STMN4 FRG2C FMO1 SLC2A2 TMPRSS4 TMPRSS3 ABCA8 PRDM6 CLDN18 LTB4R2 MCHR2 SPATA31G1 CIMAP2 ZC3H11C CFAP97D2 MDFIC2 SRARP MINDY4B KASH5 CFAP65
CCDC9B HNF1B BEST3 GDF9 ZSWIM2 GAPDHS TNFRSF18 TEX101 PCDHB10 PCDHB13 PTPRQ GGT5 KLHL30 KLHL33 CYP3A4 ZIC4 IL6 LRRC73 FGFBP1 FGFBP2 PTH GLIPR1L2 SLC10A1 SLC12A6 SEMA3G
MYH13 TLR6 OAS2 WFDC1 ABCG2 CFAP61 SEMG1 NACAD LY6G6C NPIPB15 CLEC7A AGER GSTA1 DND1 RORC DMBT1 RGR NT5DC4 NUTM2D BCL2L15 EDN3 CERKL EFCAB3 KAZALD1 KLHL41
TAF7L APOC4 MAMLD1 TIGD3 IL19 CDHR5 P2RX1 BTNL2 COL6A5 KLK7 HSD17B13 KLK5 KLK3 CHRNA6 SLC25A31 ST8SIA4 LANCL3 SERPINB3 KCNA2 THTPA KCNA7 ZNF648 CPN2 TTC24 NLRP6
GOLGA8K DKK2 GPD1 OR6B1 PITX2 MEIG1 GOLGA8T EBI3 GPR17 ANXA8 NNMT ARGFX CLCNKA KCNH3 TSSK1B KLHL10 PTCRA NMBR CYP3A43 IFNK CITED1 SLCO1C1 LMO2 MPZ GNA14
CAVIN3 CALR3 TRAF1 MKNK2 MESP2 SHROOM3 PRRC2C MICB KIAA0930 CDH8 QSOX1 NOP53 HSD17B11 GPRIN3 CCDC74A MRPL27 L3HYPDH REEP1 DUSP9 A4GALT OR2A12 APC2 NUBP1 LSM12 TSR2
LRG1 PSMD9 MRFAP1L2 ZNF594 PCDHA6 MORC3 IGSF6 CHRDL1 ABHD14B TBCEL LSMEM1 GTF2A1L RSPH4A ASIC3 CPNE2 EPM2A ESS2 OR56A1 U2AF2 PLSCR3 SLC25A13 ETV1 CHRNA7 TXNDC12 C1GALT1
MRPS6 H2AC12 H3C14 COL16A1 SEC63 KRT8 GPR137C CDHR1 TMTC3 CREB1 NFKB2 MDC1 SV2C CDCA5 SMAD3 DCBLD2 FCHSD2 WDR62 CLDN7 DHX16 NONO GLMP ZNF276 DPP3 RESF1

Decreased expression (112):
- CRYGB (crystallin gamma B)
- TRIM17 (tripartite motif containing 17)
- ALOX15 (arachidonate 15-lipoxygenase)
- ACOX2 (acyl-CoA oxidase 2)
- AKAP14 (A-kinase anchoring protein 14)
- SLC5A7 (solute carrier family 5 member 7)
- OLFML1 (olfactomedin like 1)
- TSSK6 (testis specific serine kinase 6)
- ENTPD3 (ectonucleoside triphosphate diphosphohydrolase 3)
- AMBP (alpha-1-microglobulin/bikunin precursor)
- GABRQ (gamma-aminobutyric acid type A receptor subunit theta)
- SERPIND1 (serpin family D member 1)
- LRRC66 (leucine rich repeat containing 66)
- BLOC1S3 (biogenesis of lysosomal organelles complex 1 subunit 3)
- BAAT (bile acid-CoA:amino acid N-acyltransferase)
- WNK4 (WNK lysine deficient protein kinase 4)
- KCNRG (potassium channel regulator)
- ALPK2 (alpha kinase 2)
- DDX4 (DEAD-box helicase 4)
- KMO (kynurenine 3-monooxygenase)
- ZBTB42 (zinc finger and BTB domain containing 42)
- LYL1 (LYL1 basic helix-loop-helix family member)
- TEKT2 (tektin 2)
- COL9A2 (collagen type IX alpha 2 chain)
- PTPN22 (protein tyrosine phosphatase non-receptor type 22)
- PRR29 (proline rich 29)
- NAT1 (N-acetyltransferase 1)
- CNR2 (cannabinoid receptor 2)
- TMT1B (thiol methyltransferase 1B)
- FCER1G (Fc epsilon receptor Ig)
- LRRC26 (leucine rich repeat containing 26)
- TNFRSF11B (TNF receptor superfamily member 11b)
- GTSF1 (gametocyte specific factor 1)
- EGR2 (early growth response 2)
- PDE1B (phosphodiesterase 1B)
- IGF1 (insulin like growth factor 1)
- CNOT7 (CCR4-NOT transcription complex subunit 7)
- PNMA8A (PNMA family member 8A)
- EIF4B (eukaryotic translation initiation factor 4B)
- C19orf85 (chromosome 19 open reading frame 85)
- GNG3 (G protein subunit gamma 3)
- MUC19 (mucin 19, oligomeric (gene/pseudogene))
- TRIL (TLR4 interactor with leucine rich repeats)
- NME7 (NME/NM23 family member 7)
- PDK3 (pyruvate dehydrogenase kinase 3)
- TMCC1 (transmembrane and coiled-coil domain family 1)
- ADGRF3 (adhesion G protein-coupled receptor F3)
- ZNF165 (zinc finger protein 165)
- ZNF248 (zinc finger protein 248)
- WDR12 (WD repeat domain 12)
- DYNC1LI1 (dynein cytoplasmic 1 light intermediate chain 1)
- LYSMD3 (LysM domain containing 3)
- FGF14 (fibroblast growth factor 14)
- ZNF554 (zinc finger protein 554)
- PCGF1 (polycomb group ring finger 1)
- PTGR3 (prostaglandin reductase 3)
- APOBEC3B (apolipoprotein B mRNA editing enzyme catalytic subunit 3B)
- SCARF1 (scavenger receptor class F member 1)
- LCN2 (lipocalin 2)
- MRAP (melanocortin 2 receptor accessory protein)
- ZNF513 (zinc finger protein 513)
- EFCAB13 (EF-hand calcium binding domain 13)
- PIEZO1 (piezo type mechanosensitive ion channel component 1 (Er blood group))
- C12orf42 (chromosome 12 open reading frame 42)
- CISD1 (CDGSH iron sulfur domain 1)
- PTPN21 (protein tyrosine phosphatase non-receptor type 21)
- HARS2 (histidyl-tRNA synthetase 2, mitochondrial)
- TNS1-AS1 (TNS1 antisense RNA 1)
- SERPINE3 (serpin family E member 3)
- LMTK3 (lemur tail kinase 3)
- CHST1 (carbohydrate sulfotransferase 1)
- TXNDC15 (thioredoxin domain containing 15)
- VPS33B (VPS33B late endosome and lysosome associated)
- CCDC63 (coiled-coil domain containing 63)
- SGCZ (sarcoglycan zeta)
- FGF22 (fibroblast growth factor 22)
- DDIT4L (DNA damage inducible transcript 4 like)
- C1orf74 (chromosome 1 open reading frame 74)
- CHD7 (chromodomain helicase DNA binding protein 7)
- MROH6 (maestro heat like repeat family member 6)
- REM2 (RRAD and GEM like GTPase 2)
- ZNHIT2 (zinc finger HIT-type containing 2)
- TPRN (taperin)
- ERC2 (ELKS/RAB6-interacting/CAST family member 2)
- WDR70 (WD repeat domain 70)
- RNASEH2B (ribonuclease H2 subunit B)
- TEAD2 (TEA domain transcription factor 2)
- PCDHA11 (protocadherin alpha 11)
- RAB25 (RAB25, member RAS oncogene family)
- NFATC1 (nuclear factor of activated T cells 1)
- SLC71A2 (solute carrier family 71 member 2)
- FBXO24 (F-box protein 24)
- UQCR10 (ubiquinol-cytochrome c reductase, complex III subunit X)
- TMEM135 (transmembrane protein 135)
- SOCS2 (suppressor of cytokine signaling 2)
- LIN28B (lin-28 RNA binding posttranscriptional regulator B)
- SATB2 (SATB homeobox 2)
- PCNT (pericentrin)
- SLC38A2 (solute carrier family 38 member 2)
- LCAT (lecithin-cholesterol acyltransferase)
- CC2D2A (coiled-coil and C2 domain containing 2A)
- ARHGAP39 (Rho GTPase activating protein 39)
- RANBP17 (RAN binding protein 17)
- NEXMIF (neurite extension and migration factor)
- UBTD2 (ubiquitin domain containing 2)
- HDAC11 (histone deacetylase 11)
- RCHY1 (ring finger and CHY zinc finger domain containing 1)
- PDE3B (phosphodiesterase 3B)
- LENG8 (leukocyte receptor cluster member 8)
- TMEM214 (transmembrane protein 214)
- COQ8A (coenzyme Q8A)
- NDUFA7 (NADH:ubiquinone oxidoreductase subunit A7)
